Organism: Homo sapiens
Source: CM4AI KOLF21J CRISPRi Gene Perturbation Atlas, Harmonizome

Up-regulated genes (267):
ABCA13, ABCC3, ABCC9, ACAD9, ACTA2, ADAMTS18, AFF4, AK3, ALKBH1, ALPK2, ANKRD53, AQP10, ASAH2, ASPG, ASPHD2, ATAD3A, ATP1A3, ATXN7L2, AZIN2, B3GNT9, BAIAP2L1, BCAP29, BHLHA15, BHLHA9, C11orf96,
C19orf33, C1orf105, C1orf116, C1R, C2orf72, C5AR1, C9orf153, CABCOCO1, CACNA1I, CAP1, CASD1, CATSPERH, CCDC116, CCK, CCR6, CD247, CD34, CD5, CDH22, CDX1, CES3, CFAP47, CFAP61, CHRNB2, CIBAR2,
CIMIP2A, CIMIP4, CLDN14, CLEC4A, CLEC4G, CLXN, CNBP, CNGB1, COL12A1, CPHXL, CPO, CRTC1, CRY2, CRYGA, CXorf58, CYP2W1, DAW1, DDTL, DDX43, DHX36, DIP2C, DNAAF19, DYNLT4, EGR3, EID3,
EIF4E1B, ELFN2, EMILIN3, EPHX4, ERFL, ERGIC2, F2RL2, FABP9, FAM151A, FAM53A, FAM81B, FCAR, FCER1G, FERMT3, FETUB, FGF16, FGF5, FGL1, FJX1, FOLR1, G6PD, GABRA4, GALNT15, GBP6, GCSAML,
GDF6, GDI1, GIPR, GJA5, GLYAT, GNA14, GNAT3, GOLGA6C, GPR37L1, GPR83, GPS1, GRIA2, GUCY1A1, H3C7, HEPHL1, HMGA2, HMGCLL1, HRG, HUS1B, IDNK, IL10RA, IL11RA, IL18R1, ILDR2, INCA1,
ING4, INHA, ITGAE, JSRP1, KCNA7, KCNJ2, KCNT1, KLHL35, KLK11, KMT2B, LRRC46, LTB4R, LTF, LY6G6D, LYG1, LYRM1, MED12L, MMP3, MSC, MSR1, MYH7B, MYL11, MYL3, MYO6, MYT1L,
NAA11, NHERF4, NIBAN3, NMUR2, NPBWR1, NSG2, NT5C2, NTF4, NUP153, NXPE1, OAS3, OPTN, OR10A2, OSGIN1, OVGP1, PADI3, PALS1, PARP15, PAX7, PCDH8, PCDHGA2, PCSK1, PDE7B, PFDN2, PFKFB3,
PIK3IP1, PLAC8, POLR3GL, POU5F2, PPP6C, PRAP1, PRG4, PRPH2, PRR22, PRR5, PSAP, PSMF1, PSORS1C1, PTPN7, PXT1, RAD51AP2, RANBP3L, REP15, RGL4, RNASE1, RNF222, RNF224, RRP9, RXFP1, S100A1,
S100G, S100P, SACK1A, SCIN, SCNN1B, SDHD, SEH1L, SENP3, SFRP5, SH3BP5, SLC13A3, SLC13A5, SLC22A16, SLC25A26, SLC35G1, SLC38A4, SLC6A12, SLCO1C1, SMC1A, SPAG8, SPHKAP, SPIB, SPMIP2, SPSB3, SRD5A1,
STOML1, STYX, TBX10, TBX20, TEX55, THSD1, TMEM203, TMEM215, TMEM233, TMEM278, TMEM79, TNFRSF19, TNFSF4, TOM1, TPPP2, TRIM33, TRIM38, TRIM4, TRNP1, TRPM2, TSPAN1, TXLNG, UACA, UBE2G1, UBE2U,
UBXN6, UCP3, VCP, VSIG10L, VSIR, VSTM2L, VWA7, WFDC8, XKRX, ZFAND4, ZMAT4, ZNF16, ZNF285, ZNF492, ZNF551, ZNF575, ZNF99

Silenced gene: ETFDH
